Experiment: E2F1 SHRNA NKI HUMAN GSE95304 RNASEQ UP
Species: Homo sapiens
Database: ChEA3 benchmark signatures
Content: genes that go up after a single transcription factor is knocked out, knocked down or overexpressed (GEO study)

Genes (482):
ABCF1, ABHD2, ABLIM1, ACIN1, ACSL4, ACSL5, ACTB, ACTN1, ACTN4, ACTR2, ACTR3, ADGRE5, AEN, AGRN, ALCAM, ALDOA, ANKRD11, ANKRD17, ANLN, ANTXR2, ANXA1, AOX1, AP2M1, AP3D1, APBB2,
APLP2, APP, ARCN1, ARF1, ARF4, ARFGEF2, ARHGAP29, ARHGDIA, ARHGEF12, ARHGEF2, ARPC2, ARPC3, ASAP1, ASB1, ASXL1, ATP2A2, ATP2B1, ATP5F1B, ATP6AP1, AVL9, AXL, AZIN1, B2M, BAG6, BCAT1,
BCL2L1, BCL9L, BIRC2, BIRC3, BLTP2, BMP2K, BSG, BTBD10, BTN3A3, BZW1, CALM1, CALM2, CALM3, CALU, CANX, CAP1, CAPN2, CAPNS1, CAPRIN1, CAPZA1, CAVIN1, CCN1, CCN2, CCND1, CCNI,
CCT5, CD276, CD44, CD68, CD82, CDC37, CDCP1, CDK6, CELF1, CERS2, CFL1, CLIC1, CLIP1, CLPTM1, CLSTN1, CLTC, CLUH, CMPK1, CNN3, COL4A2, COL5A1, COL6A1, COPA, CORO1C, COX7C,
CREBBP, CSDE1, CSE1L, CSF2, CSGALNACT2, CSNK1A1, CTNNA1, CTNNAL1, CTNNB1, CTSA, CTSD, CXCL8, CYB5R3, DAG1, DDOST, DDX24, DDX39B, DDX3X, DDX5, DGKD, DICER1, DNAJB6, DNAJC5, DNM2, DNMT1,
DNPEP, DOCK9, DOT1L, DPP9, DSG2, DST, DYNLL1, E2F7, ECE1, EEA1, EEF2, EFCAB14, EGFR, EHD1, EIF4A2, EIF4G1, EIF4G2, EIF4H, ELK3, ELL2, ENC1, EPHA2, ERBIN, EREG, ESAM,
ESYT1, EWSR1, EZR, FAM120A, FAM168B, FAM3C, FAM91A1, FERMT2, FKBP1A, FLCN, FLII, FLNA, FMNL1, FN1, FNDC3A, FNDC3B, FOSL1, FOSL2, FOXP1, FRMD4A, FRMD6, FSTL1, FTL, FURIN, FXYD5,
G0S2, GAPDH, GBF1, GIPC1, GNAI2, GNB1, GNG12, GPAT3, GRN, GTF2A1, GTPBP2, HBEGF, HDGF, HECTD1, HEXA, HGS, HIF1A, HLA-A, HM13, HMGA1, HMGA2, HNRNPA2B1, HNRNPA3, HNRNPD, HNRNPDL,
HNRNPH1, HNRNPL, HNRNPM, HNRNPUL1, HOOK1, HSPA4, HSPA9, HYOU1, IARS1, IER3, IGF2R, IL1A, IL1B, ILF3, IQGAP1, IRAK2, ITGA2, ITGA3, ITGA5, ITGA6, ITGB1, ITPR3, JUN, KDM5C, KDM6B,
LAMA5, LAMB3, LAMC1, LAMC2, LAMP1, LAPTM5, LARP4B, LASP1, LGALS3BP, LIF, LONP1, LRP10, LRRC59, M6PR, MACF1, MAN2A1, MAP4K4, MAP7D1, MAPK6, MAPRE1, MARS1, MBNL1, MCFD2, MED13L, MET,
MGAT4B, MGLL, MICAL2, MIDN, MINK1, MKI67, MMP1, MMP14, MMP3, MORF4L1, MPRIP, MRFAP1, MSN, MT-ATP6, MT-CO2, MT-CYB, MT-ND1, MT-ND2, MT-ND4, MT-ND5, MT-ND6, MTMR2, MTRNR2L12, MYH9, MYL12A,
MYL12B, MYO1E, MYOF, NABP1, NAP1L1, NBPF9, NCEH1, NCOA4, NCOR2, NEDD4L, NFKB2, NOTCH2, NPLOC4, NR1D1, NR1D2, NRAS, NSD2, NT5E, NUCKS1, NUFIP2, NUMA1, OAZ1, OGDH, P3H1, PABPC1,
PALM2AKAP2, PANK3, PAPOLA, PATL1, PCBP2, PCNX4, PDCD6IP, PDLIM5, PFKP, PFN1, PGAM4, PGK1, PICALM, PIEZO1, PIGT, PKM, PLAUR, PLEC, PLP2, PNRC2, POLR2A, PPFIBP1, PPP1R15A, PPP1R15B, PPT1,
PRC1, PRDX3, PRKAR2A, PRKCA, PRRC2A, PSMD2, PTP4A2, PTPN11, PTPN12, PTPN14, PTPRF, PTPRM, PXDN, QSOX1, RAB1B, RAB22A, RAB7A, RAB8B, RAC2, RAD23A, RAN, RAP1B, RBFOX2, RBM39, RHOA,
RHOBTB3, RHOC, RNASE1, RNASE12, RNF10, ROBO4, RPN2, RPSA, RRBP1, SAFB2, SAMD4A, SASH1, SBNO2, SDC4, SEC24C, SEC24D, SELENOF, SELENOT, SEMA4B, SEMA7A, SEPTIN9, SERBP1, SERINC3, SERPINB2, SERPINE1,
SETD2, SF3B1, SFPQ, SH2B3, SH3BGRL3, SHMT2, SKI, SLAIN2, SLC16A3, SLC25A3, SLC25A37, SLC2A1, SLC35E2B, SLC43A3, SLC4A2, SLC4A7, SLC6A6, SLC75A1, SMAD3, SMARCA4, SMC1A, SMTN, SMURF2, SND1, SNRNP200,
SPARC, SPEN, SPINT2, SPRY4, SPTAN1, SPTBN1, SQSTM1, SRPRA, SRRM2, SSR1, SSR3, ST3GAL1, STAT3, STAT6, STK10, STK40, STRN4, STX3, SUN1, SUN2, TAGLN2, TAOK1, TAPBP, TARS1, TEAD1,
TET3, TFRC, TGFBR2, THBS1, TIMP2, TLN1, TM9SF3, TMEM132A, TMEM245, TNC, TNFRSF10B, TNFRSF10D, TNKS2, TOP1, TOX4, TPM4, TRAF1, TRAM2, TRIM44, TRIO, TRIP12, TRPC4AP, UBA1, UBAP2L, UBE2V1,
UBE3C, UBQLN1, UBR4, UBR5, UHMK1, UNC13D, UPF1, USP53, VARS1, VCL, VEGFA, VIM, WAC, WASF2, WBP2, WDFY3, WNK1, WSB2, XPOT, XRCC5, YAP1, YBX3, YME1L1, YWHAE, YWHAZ,
ZC3H11A, ZC3H12C, ZC3H7B, ZDHHC5, ZFAND3, ZFP91, ZNFX1
